Gene list: LJP006 SKBR3 24H-AT-7519-0.12
Species: Homo sapiens
Database: Enrichr library LINCS L1000 Chem Pert
Set type: genes differentially expressed after treatment with a drug or compound
Resource: https://clue.io/

Up-regulated or higher (76):
TFF1, BCLAF1, SON, ERO1A, UGCG, CDC27, GAL, GUCY1A1, PSD3, TFPI2, SPTLC2, RPS11, CTSS, CASP10, SWAP70, RAB8B, PROM1, TFPI, PDZK1, LAMC2, H2BC12, RPS26, ADGRG6, SPRY2, FAM13A,
BHLHE40, PTHLH, EPCAM, AIM2, FASTKD5, LYZ, H2BC12L, TBC1D8, BMP2, MMP10, HMGCS1, TXNIP, IFI27, VDAC1, CXCL8, PLEKHB2, ERAP2, H1-2, PIP, RANBP2, CHERP, PCDH7, EIF2AK3, INPP5A, MECOM,
F2RL1, AKAP8, SLC16A3, STK10, IGFBP7, CD40, ACKR3, FBXW11, KCTD12, KLHL24, ARPP19, SEC24A, SLC35F2, NDRG1, ADGRA3, TPST1, IGF2BP3, MERTK, ADAMTS1, CTTN, TNFSF10, H2BC8, HSP90B1, ARHGDIB, SELENOP,
LIMA1

Down-regulated or lower (105):
- ABCB6 (ATP binding cassette subfamily B member 6 (LAN blood group))
- ACTA2 (actin alpha 2, smooth muscle)
- AHCY (adenosylhomocysteinase)
- AKR1B10 (aldo-keto reductase family 1 member B10)
- AKR1C3 (aldo-keto reductase family 1 member C3)
- ALDH3A1 (aldehyde dehydrogenase 3 family member A1)
- ALDH4A1 (aldehyde dehydrogenase 4 family member A1)
- AMDHD2 (amidohydrolase domain containing 2)
- ANOS1 (anosmin 1)
- ANPEP (alanyl aminopeptidase, membrane)
- AQP3 (aquaporin 3 (Gill blood group))
- ASPH (aspartate beta-hydroxylase)
- AURKB (aurora kinase B)
- BASP1 (brain abundant membrane attached signal protein 1)
- BBOX1 (gamma-butyrobetaine hydroxylase 1)
- CBR1 (carbonyl reductase 1)
- CBS (cystathionine beta-synthase)
- CCK (cholecystokinin)
- CD24 (CD24 molecule)
- CD320 (CD320 molecule)
- CD8A (CD8 subunit alpha)
- CEMIP (cell migration inducing hyaluronidase 1)
- CEP15 (centrosomal protein 15)
- CHMP4A (charged multivesicular body protein 4A)
- CLU (clusterin)
- COL11A1 (collagen type XI alpha 1 chain)
- COL1A1 (collagen type I alpha 1 chain)
- COL5A2 (collagen type V alpha 2 chain)
- CPA3 (carboxypeptidase A3)
- CREG1 (cellular repressor of E1A stimulated genes 1)
- CX3CR1 (C-X3-C motif chemokine receptor 1)
- CXCL12 (C-X-C motif chemokine ligand 12)
- DBI (diazepam binding inhibitor, acyl-CoA binding protein)
- DENND2D (DENN domain containing 2D)
- DNPH1 (2'-deoxynucleoside 5'-phosphate N-hydrolase 1)
- DPYSL3 (dihydropyrimidinase like 3)
- DUSP2 (dual specificity phosphatase 2)
- EML3 (EMAP like 3)
- FAS (Fas cell surface death receptor)
- GALNT10 (polypeptide N-acetylgalactosaminyltransferase 10)
- GAS1 (growth arrest specific 1)
- GBA1LP (glucosylceramidase beta 1 like, pseudogene)
- GCDH (glutaryl-CoA dehydrogenase)
- GGH (gamma-glutamyl hydrolase)
- GOLGA8A (golgin A8 family member A)
- GPX1 (glutathione peroxidase 1)
- GPX2 (glutathione peroxidase 2)
- HACD1 (3-hydroxyacyl-CoA dehydratase 1)
- HPGD (15-hydroxyprostaglandin dehydrogenase)
- HTATIP2 (HIV-1 Tat interactive protein 2)
- ID1 (inhibitor of DNA binding 1)
- ID2 (inhibitor of DNA binding 2)
- IGFBP5 (insulin like growth factor binding protein 5)
- ITM2A (integral membrane protein 2A)
- KCNMA1 (potassium calcium-activated channel subfamily M alpha 1)
- LMO3 (LIM domain only 3)
- LRP10 (LDL receptor related protein 10)
- LXN (latexin)
- MAF (MAF bZIP transcription factor)
- MDFIC (MyoD family inhibitor domain containing)
- MET (MET proto-oncogene, receptor tyrosine kinase)
- MRPL12 (mitochondrial ribosomal protein L12)
- MRPS16 (mitochondrial ribosomal protein S16)
- MSRB1 (methionine sulfoxide reductase B1)
- NEBL (nebulette)
- NEFH (neurofilament heavy chain)
- NETO2 (neuropilin and tolloid like 2)
- NQO1 (NAD(P)H quinone dehydrogenase 1)
- NUPR1 (nuclear protein 1, transcriptional regulator)
- ORMDL2 (ORMDL sphingolipid biosynthesis regulator 2)
- PAFAH1B3 (platelet activating factor acetylhydrolase 1b catalytic subunit 3)
- PLCB4 (phospholipase C beta 4)
- PLPP2 (phospholipid phosphatase 2)
- POLE2 (DNA polymerase epsilon 2, accessory subunit)
- POLR2L (RNA polymerase II, I and III subunit L)
- PPBP (pro-platelet basic protein)
- PRKDC (protein kinase, DNA-activated, catalytic subunit)
- PTGDS (prostaglandin D2 synthase)
- RAP2A (RAP2A, member of RAS oncogene family)
- RPA3 (replication protein A3)
- RPS27L (ribosomal protein S27 like)
- RPS4Y1 (ribosomal protein S4 Y-linked 1)
- RRAGA (Ras related GTP binding A)
- SATB1 (SATB homeobox 1)
- SLC24A3 (solute carrier family 24 member 3)
- SLC7A5 (solute carrier family 7 member 5)
- SNAP25 (synaptosome associated protein 25)
- SPP1 (secreted phosphoprotein 1)
- SYT1 (synaptotagmin 1)
- TAX1BP3 (Tax1 binding protein 3)
- THTPA (thiamine triphosphatase)
- TIMM8B (translocase of inner mitochondrial membrane 8 homolog B)
- TMEM14A (transmembrane protein 14A)
- TMSB15A (thymosin beta 15A)
- TP53I3 (tumor protein p53 inducible protein 3)
- TPM1 (tropomyosin 1)
- TPM2 (tropomyosin 2)
- TRPS1 (transcriptional repressor GATA binding 1)
- TST (thiosulfate sulfurtransferase)
- TTC39A (tetratricopeptide repeat domain 39A)
- TUBA4A (tubulin alpha 4a)
- UBE2A (ubiquitin conjugating enzyme E2 A)
- UCHL1 (ubiquitin C-terminal hydrolase L1)
- VSNL1 (visinin like 1)
- WNT5A (Wnt family member 5A)
